Gene list: LY-2584702 (tosylate salt)_RPMI-7951
Species: Homo sapiens
Database: Harmonizome dataset Tahoe Therapeutics Tahoe 100M Perturbation Atlas
Description: LY-2584702 (tosylate salt) perturbation in RPMI-7951 cell line (Tahoe Therapeutics)
Set type: drug perturbation
Association: gene-drug perturbation associations by differential expression of gene following drug perturbation
Measurement: gene expression by RNA-seq

Increased expression (100):
- FN1 (fibronectin 1)
- STC1 (stanniocalcin 1)
- B2M (beta-2-microglobulin)
- HSP90AA1 (heat shock protein 90 alpha family class A member 1)
- SPARC (secreted protein acidic and cysteine rich)
- NDRG1 (N-myc downstream regulated 1)
- PSD3 (pleckstrin and Sec7 domain containing 3)
- KCNMA1 (potassium calcium-activated channel subfamily M alpha 1)
- PLOD2 (procollagen-lysine,2-oxoglutarate 5-dioxygenase 2)
- TGFBI (transforming growth factor beta induced)
- FNDC3B (fibronectin type III domain containing 3B)
- IGFBP3 (insulin like growth factor binding protein 3)
- HDAC9 (histone deacetylase 9)
- LOC102724023 (glutamine amidotransferase class 1 domain containing 3B)
- ZBTB38 (zinc finger and BTB domain containing 38)
- GAPDH (glyceraldehyde-3-phosphate dehydrogenase)
- CD44 (CD44 molecule (IN blood group))
- SP100 (SP100 nuclear body protein)
- VEGFA (vascular endothelial growth factor A)
- LOXL2 (lysyl oxidase like 2)
- PALM2AKAP2 (PALM2 and AKAP2 fusion)
- PKM (pyruvate kinase M1/2)
- ASPH (aspartate beta-hydroxylase)
- COL6A1 (collagen type VI alpha 1 chain)
- HLA-B (major histocompatibility complex, class I, B)
- PABPC1 (poly(A) binding protein cytoplasmic 1)
- TRIO (trio Rho guanine nucleotide exchange factor)
- IFITM3 (interferon induced transmembrane protein 3)
- MSN (moesin)
- MYH9 (myosin heavy chain 9)
- CD109 (CD109 molecule)
- HLA-A (major histocompatibility complex, class I, A)
- ITPR1 (inositol 1,4,5-trisphosphate receptor type 1)
- ABL2 (ABL proto-oncogene 2, non-receptor tyrosine kinase)
- SERPINE1 (serpin family E member 1)
- NRP1 (neuropilin 1)
- PARP14 (poly(ADP-ribose) polymerase family member 14)
- EIF2AK2 (eukaryotic translation initiation factor 2 alpha kinase 2)
- IFI6 (interferon alpha inducible protein 6)
- IFI44L (interferon induced protein 44 like)
- AGAP1 (ArfGAP with GTPase domain, ankyrin repeat and PH domain 1)
- GBE1 (1,4-alpha-glucan branching enzyme 1)
- CTNNB1 (catenin beta 1)
- SOD2 (superoxide dismutase 2)
- SVIL (supervillin)
- SRRM2 (serine/arginine repetitive matrix 2)
- DSTN (destrin, actin depolymerizing factor)
- DSCAM (DS cell adhesion molecule)
- HIVEP2 (HIVEP zinc finger 2)
- COL5A3 (collagen type V alpha 3 chain)
- ABCA1 (ATP binding cassette subfamily A member 1)
- ECE1 (endothelin converting enzyme 1)
- COL5A1 (collagen type V alpha 1 chain)
- ZSWIM6 (zinc finger SWIM-type containing 6)
- JARID2 (jumonji and AT-rich interaction domain containing 2)
- HSP90AB1 (heat shock protein 90 alpha family class B member 1)
- EML5 (EMAP like 5)
- DST (dystonin)
- LDHA (lactate dehydrogenase A)
- RSAD2 (radical S-adenosyl methionine domain containing 2)
- RPS12 (ribosomal protein S12)
- MBNL1 (muscleblind like splicing regulator 1)
- PPP1R15A (protein phosphatase 1 regulatory subunit 15A)
- HERC4 (HECT and RLD domain containing E3 ubiquitin protein ligase 4)
- JUN (Jun proto-oncogene, AP-1 transcription factor subunit)
- FBXO32 (F-box protein 32)
- MTSS1 (MTSS I-BAR domain containing 1)
- ANGPTL4 (angiopoietin like 4)
- RND3 (Rho family GTPase 3)
- EXT1 (exostosin glycosyltransferase 1)
- APLP2 (amyloid beta precursor like protein 2)
- FAT1 (FAT atypical cadherin 1)
- CLIC4 (CLIC family member 4)
- SPOCK1 (SPARC (osteonectin), cwcv and kazal like domains proteoglycan 1)
- MCL1 (MCL1 apoptosis regulator, BCL2 family member)
- HLA-E (major histocompatibility complex, class I, E)
- RPS25 (ribosomal protein S25)
- NAV1 (neuron navigator 1)
- NFATC2 (nuclear factor of activated T cells 2)
- MMP2 (matrix metallopeptidase 2)
- AKAP12 (A-kinase anchoring protein 12)
- NSUN6 (NOP2/Sun RNA methyltransferase 6)
- DOCK5 (dedicator of cytokinesis 5)
- TPM1 (tropomyosin 1)
- VPS13B (vacuolar protein sorting 13 homolog B)
- CEMIP (cell migration inducing hyaluronidase 1)
- DCBLD2 (discoidin, CUB and LCCL domain containing 2)
- SQSTM1 (sequestosome 1)
- KIAA1217 (KIAA1217)
- ATP13A3 (ATPase 13A3)
- BNIP3L (BCL2 interacting protein 3 like)
- INHBA (inhibin subunit beta A)
- SCARB2 (scavenger receptor class B member 2)
- PHLDA1 (pleckstrin homology like domain family A member 1)
- ZC3HAV1 (zinc finger CCCH-type containing, antiviral 1)
- PTPRG (protein tyrosine phosphatase receptor type G)
- NT5E (5'-nucleotidase ecto)
- FTL (ferritin light chain)
- KLF7 (KLF transcription factor 7)
- ETS1 (ETS proto-oncogene 1, transcription factor)

Decreased expression (100):
- HSPA5 (heat shock protein family A (Hsp70) member 5)
- VIM (vimentin)
- PTMA (prothymosin alpha)
- RPLP1 (ribosomal protein lateral stalk subunit P1)
- CALM2 (calmodulin 2)
- ARL6IP1 (ARL6 interacting reticulophagy regulator 1)
- HSP90B1 (heat shock protein 90 beta family member 1)
- SLC25A36 (solute carrier family 25 member 36)
- RPL35A (ribosomal protein L35a)
- RPL34 (ribosomal protein L34)
- RRBP1 (ribosome binding protein 1)
- ANLN (anillin, actin binding protein)
- RAB1A (RAB1A, member RAS oncogene family)
- HMGB2 (high mobility group box 2)
- LMNA (lamin A/C)
- P4HA2 (prolyl 4-hydroxylase subunit alpha 2)
- KDM3A (lysine demethylase 3A)
- ERO1A (endoplasmic reticulum oxidoreductase 1 alpha)
- IRAK3 (interleukin 1 receptor associated kinase 3)
- AP3B1 (adaptor related protein complex 3 subunit beta 1)
- MT2A (metallothionein 2A)
- LCORL (ligand dependent nuclear receptor corepressor like)
- GCC2 (GRIP and coiled-coil domain containing 2)
- SELENOK (selenoprotein K)
- FAM162A (family with sequence similarity 162 member A)
- CELF1 (CUGBP Elav-like family member 1)
- GFPT1 (glutamine--fructose-6-phosphate transaminase 1)
- SEC24D (SEC24 homolog D, COPII component)
- CTDSPL2 (CTD small phosphatase like 2)
- MAP3K2 (mitogen-activated protein kinase kinase kinase 2)
- MORF4L2 (mortality factor 4 like 2)
- SF3B2 (splicing factor 3b subunit 2)
- ACSL4 (acyl-CoA synthetase long chain family member 4)
- RFX8 (regulatory factor X8)
- WDPCP (WD repeat containing planar cell polarity effector)
- KHDRBS1 (KH RNA binding domain containing, signal transduction associated 1)
- PJA2 (praja ring finger ubiquitin ligase 2)
- TMSB10 (thymosin beta 10)
- RAD21 (RAD21 cohesin complex component)
- HMGB1 (high mobility group box 1)
- AAK1 (AP2 associated kinase 1)
- KPNB1 (karyopherin subunit beta 1)
- RTN4 (reticulon 4)
- USP3 (ubiquitin specific peptidase 3)
- COL13A1 (collagen type XIII alpha 1 chain)
- COPS2 (COP9 signalosome subunit 2)
- TBL1XR1 (TBL1X/Y related 1)
- CCDC47 (coiled-coil domain containing 47)
- ABI1 (abl interactor 1)
- FRMD4A (FERM domain containing 4A)
- VAPA (VAMP associated protein A)
- SEC61G (SEC61 translocon subunit gamma)
- ICAM1 (intercellular adhesion molecule 1)
- TMEM263 (transmembrane protein 263)
- RAB6A (RAB6A, member RAS oncogene family)
- YWHAZ (tyrosine 3-monooxygenase/tryptophan 5-monooxygenase activation protein zeta)
- RABGEF1 (RAB guanine nucleotide exchange factor 1)
- ASPM (assembly factor for spindle microtubules)
- MYL12B (myosin light chain 12B)
- GANAB (glucosidase II alpha subunit)
- THBS1 (thrombospondin 1)
- BIRC6 (baculoviral IAP repeat containing 6)
- PNRC1 (proline rich nuclear receptor coactivator 1)
- STRN3 (striatin 3)
- PPME1 (protein phosphatase methylesterase 1)
- MKI67 (marker of proliferation Ki-67)
- SERF2 (small EDRK-rich factor 2)
- RPL12 (ribosomal protein L12)
- MMP14 (matrix metallopeptidase 14)
- CEP95 (centrosomal protein 95)
- STAU1 (staufen double-stranded RNA binding protein 1)
- TPD52 (tumor protein D52)
- TRPC4AP (transient receptor potential cation channel subfamily C member 4 associated protein)
- GARS1 (glycyl-tRNA synthetase 1)
- POM121 (POM121 transmembrane nucleoporin)
- KANTR (KANTR integral membrane protein)
- MT1X (metallothionein 1X)
- GNAS (GNAS complex locus)
- CKAP5 (cytoskeleton associated protein 5)
- NUCKS1 (nuclear casein kinase and cyclin dependent kinase substrate 1)
- PRR11 (proline rich 11)
- WSB1 (WD repeat and SOCS box containing 1)
- ARPC2 (actin related protein 2/3 complex subunit 2)
- PRKRIP1 (PRKR interacting protein 1)
- SCFD2 (sec1 family domain containing 2)
- GYS1 (glycogen synthase 1)
- CAPZA1 (capping actin protein of muscle Z-line subunit alpha 1)
- PARK7 (Parkinsonism associated deglycase)
- CCNB2 (cyclin B2)
- TACC3 (transforming acidic coiled-coil containing protein 3)
- PDSS2 (decaprenyl diphosphate synthase subunit 2)
- HJURP (Holliday junction recognition protein)
- POLR2A (RNA polymerase II subunit A)
- ARMC9 (armadillo repeat containing 9)
- PTGES2 (prostaglandin E synthase 2)
- ZNF609 (zinc finger protein 609)
- EYA1 (EYA transcriptional coactivator and phosphatase 1)
- NUP214 (nucleoporin 214)
- RBM39 (RNA binding motif protein 39)
- NBAS (NBAS subunit of NRZ tethering complex)
